Organism: Homo sapiens
Source: Enrichr library LINCS L1000 Chem Pert
Set type: genes differentially expressed after treatment with a drug or compound
Resource: https://clue.io/

Up-regulated or higher (64):
- CCNH (cyclin H)
- COMMD8 (COMM domain containing 8)
- FOXC2 (forkhead box C2)
- SRC (SRC proto-oncogene, non-receptor tyrosine kinase)
- MAP2K3 (mitogen-activated protein kinase kinase 3)
- PIGH (phosphatidylinositol glycan anchor biosynthesis class H)
- EIF5A (eukaryotic translation initiation factor 5A)
- TMEM74B (transmembrane protein 74B)
- BAHCC1 (BAH domain and coiled-coil containing 1)
- ZNF10 (zinc finger protein 10)
- RREB1 (ras responsive element binding protein 1)
- RTF2 (replication termination factor 2)
- RELB (RELB proto-oncogene, NF-kB subunit)
- DBI (diazepam binding inhibitor, acyl-CoA binding protein)
- BFSP1 (beaded filament structural protein 1)
- JAG2 (jagged canonical Notch ligand 2)
- CEND1 (cell cycle exit and neuronal differentiation 1)
- NFIB (nuclear factor I B)
- PIP4K2A (phosphatidylinositol-5-phosphate 4-kinase type 2 alpha)
- PDE4DIP (phosphodiesterase 4D interacting protein)
- SERPINB13 (serpin family B member 13)
- CTAG2 (cancer/testis antigen 2)
- CD44 (CD44 molecule (IN blood group))
- ARPP19 (cAMP regulated phosphoprotein 19)
- OPRPN (opiorphin prepropeptide)
- MYCBP (MYC binding protein)
- PRY (PTPN13 like Y-linked)
- ZXDB (zinc finger X-linked duplicated B)
- AASS (aminoadipate-semialdehyde synthase)
- CCKBR (cholecystokinin B receptor)
- IGF1R (insulin like growth factor 1 receptor)
- KAT7 (lysine acetyltransferase 7)
- WASHC3 (WASH complex subunit 3)
- ALPK1 (alpha kinase 1)
- APMAP (adipocyte plasma membrane associated protein)
- PODXL (podocalyxin like)
- ZWINT (ZW10 interacting kinetochore protein)
- GNL3L (G protein nucleolar 3 like)
- LOC440434
- STK39 (serine/threonine kinase 39)
- NPEPL1 (aminopeptidase like 1)
- KHDRBS3 (KH RNA binding domain containing, signal transduction associated 3)
- CCR9 (C-C motif chemokine receptor 9)
- TAFAZZIN (tafazzin, phospholipid-lysophospholipid transacylase)
- RPA1 (replication protein A1)
- ANKRD34C (ankyrin repeat domain 34C)
- ASAH1 (N-acylsphingosine amidohydrolase 1)
- DNMT1 (DNA methyltransferase 1)
- SFRP1 (secreted frizzled related protein 1)
- CCDC30 (coiled-coil domain containing 30)
- ELOC (elongin C)
- UBR7 (ubiquitin protein ligase E3 component n-recognin 7)
- PKLR (pyruvate kinase L/R)
- SLC38A7 (solute carrier family 38 member 7)
- PPP1R14B (protein phosphatase 1 regulatory inhibitor subunit 14B)
- CYP2E1 (cytochrome P450 family 2 subfamily E member 1)
- NQO2 (N-ribosyldihydronicotinamide:quinone dehydrogenase 2)
- JMJD7 (jumonji domain containing 7)
- IPO9 (importin 9)
- NCK1 (NCK adaptor protein 1)
- COL10A1 (collagen type X alpha 1 chain)
- DUSP7 (dual specificity phosphatase 7)
- SMYD3 (SET and MYND domain containing 3)
- RFX1 (regulatory factor X1)

Down-regulated or lower (47):
- ABHD2 (abhydrolase domain containing 2, acylglycerol lipase)
- ADA (adenosine deaminase)
- AFF1 (ALF transcription elongation factor 1)
- AGRN (agrin)
- AKAP1 (A-kinase anchoring protein 1)
- AKR1C1 (aldo-keto reductase family 1 member C1)
- APEH (acylaminoacyl-peptide hydrolase)
- ARID5B (AT-rich interaction domain 5B)
- ASMT (acetylserotonin O-methyltransferase)
- ATP6V0E1 (ATPase H+ transporting V0 subunit e1)
- ATP6V1E1 (ATPase H+ transporting V1 subunit E1)
- ATXN1 (ataxin 1)
- ATXN7L1 (ataxin 7 like 1)
- BAG3 (BAG cochaperone 3)
- BLNK (B cell linker)
- BLOC1S1 (biogenesis of lysosomal organelles complex 1 subunit 1)
- CACNB1 (calcium voltage-gated channel auxiliary subunit beta 1)
- CAPRIN1 (cell cycle associated protein 1)
- CASP1 (caspase 1)
- CASP10 (caspase 10)
- CBFA2T2 (CBFA2/RUNX1 partner transcriptional co-repressor 2)
- CCR1 (C-C motif chemokine receptor 1)
- CIAO1 (cytosolic iron-sulfur assembly component 1)
- CLCNKB (chloride voltage-gated channel Kb)
- CLTB (clathrin light chain B)
- DHRS2 (dehydrogenase/reductase 2)
- DR1 (down-regulator of transcription 1)
- FMO2 (flavin containing dimethylaniline monoxygenase 2)
- GAPVD1 (GTPase activating protein and VPS9 domains 1)
- GHRHR (growth hormone releasing hormone receptor)
- GULP1 (GULP PTB domain containing engulfment adaptor 1)
- HESX1 (HESX homeobox 1)
- HHEX (hematopoietically expressed homeobox)
- HLF (HLF transcription factor, PAR bZIP family member)
- HLTF (helicase like transcription factor)
- IFT81 (intraflagellar transport 81)
- IGFBP1 (insulin like growth factor binding protein 1)
- IGFBP2 (insulin like growth factor binding protein 2)
- MYBL2 (MYB proto-oncogene like 2)
- NXT1 (nuclear transport factor 2 like export factor 1)
- RASGRF1 (Ras protein specific guanine nucleotide releasing factor 1)
- RBFOX1 (RNA binding fox-1 homolog 1)
- RNF34 (ring finger protein 34)
- TMEM267 (transmembrane protein 267)
- UTP25 (UTP25 small subunit processome component)
- ZNF287 (zinc finger protein 287)
- ZNF862 (zinc finger protein 862)

Gene list: CPC004 MCF7 6H-l 161982-10.0
